# ENTR1

Organism: Homo sapiens
Source: Harmonizome dataset LINCS L1000 CMAP CRISPR Knockout Consensus Signatures
Set type: gene perturbation
Association: gene-gene associations by differential expression of gene A following perturbation of gene B
Measurement: gene expression by L1000 assay

endosome associated trafficking regulator 1 (NCBI Entrez Gene Database, 10807)

Increased expression (249):
RPS4Y1 CCN2 CP ID3 RGCC HSPA1A ID1 CEACAM5 EPHB2 SELENBP1 RPP38 LGALS3BP MAGEA3 RCAN1 GPX2 BIK A2M SPON1 FOSB TNFSF10 CRABP2 KDM5D MXRA5 SERINC5 MYB
SLC7A11 ELF3 CEMIP RAPGEF2 LAPTM5 EVL RHOF FCGBP VSNL1 LEF1 MUC5B XPO7 EIF1AY MXRA7 CRK RNASET2 MME ASS1 CASP10 SH3TC1 CHAC1 SERPINB9 PGGHG INHBB CD93
ZKSCAN1 LGALS4 ALOX5AP PLPP2 CFI DNTT EIF5A MAGEA12 SNAI2 PCOLCE PTPRN2 OAT FBLN1 TCF7 GATA2 PER2 TRIM22 ARHGEF10 ADORA2B KCNQ1 SIRT3 CEBPA EFNA1 CX3CR1 HP
NAT1 SORBS2 EGR2 FSCN1 ANOS1 CYBA APLP2 F3 CYB561 CHKB STEAP3 ST6GAL1 CPM CCNA2 NR4A2 NREP HCLS1 RETREG1 SATB2 PMEPA1 GDPD5 ITGB2 C3 MDK CD248
DLK1 GPRC5A IL7R SLC2A1 LGALS9 PODXL CFD PRKCA INHBA SLC39A4 PDE4A DLD MYH10 PTPN2 SPON2 LY6D EGR3 NRIP3 ALDH5A1 CRYBG1 ATP10B BGN HPRT1 CFTR NOX1
CBS SESN1 IFITM2 SCAND1 CEACAM7 COCH POU2AF1 SCNN1A ACTB IFITM1 C1R SEMA3B ATF3 ZNF430 OLFML2B RUNX1 DDX3Y FKBP9 ASAP1 TPPP3 HYAL1 GEM LEFTY1 MAP2K6 FBLN2
PSD3 PIK3R4 SEL1L3 CYP2B6 ADAM12 DNAJB2 LBH SLC35E3 CNN2 THBS2 CA2 SLC7A5 ENPP2 GMFG CDH11 KBTBD11 DOCK10 IKZF1 ACAA2 RNH1 ITGBL1 CH25H PRDX2 LCP2 CFH
ORM1 TMC6 RAB15 RECK IFI16 LYN GCLM FBXW7 MAN1C1 TDO2 SMCO4 RELB SFRP4 SULT1A1 TMPRSS4 PRKAR2B TNFRSF4 ZFP36L2 WFDC2 COL6A2 SV2C MRC2 MZB1 OXA1L AGT
COL4A1 SLC34A2 OASL GIMAP4 GFPT2 SLA ANKRD11 ADAT1 SUCLA2 FEZ1 EDEM1 AKIRIN1 COL14A1 GDF15 ATP6V1H LAIR1 EZR FXYD5 TMEM14A DDX21 IL15RA EPHB3 CD81 LAMC2 RRAS2
PHLDA2 ISG20 HOXB6 FCHO1 CDC123 ENOPH1 AKR1B10 PDE9A FA2H MAPRE2 CDKN1A MCCC2 HACD2 L1TD1 EVI2A ZNF195 CADM1 SPR SPAG1 CALB1 CD53 PKP3 EPS8L3 SKIC8

Decreased expression (250):
GAPDH, S100A8, RAD23B, XIC, DNAJA3, COL4A5, ZFP36L1, PLOD2, CXCL9, SFRP1, CCNF, PPL, ANPEP, FBN2, LGALS2, QPCT, EMX2, ANXA3, COBLL1, STAT1, NEAT1, PDIA3, PFKP, ZNF395, CSRP3,
PDGFC, PLN, GNG11, MAP7, ADAMTS1, TIMM22, LYZ, CLC, SLC25A13, IARS2, CKS2, CSTA, TFPI2, DEFA4, GALNT3, KLK5, S100A9, UGCG, CDC42, CAMK2N1, ZBTB16, SLC6A14, TFPI, BAX, CEACAM8,
ODC1, GNAS, MPO, CCND2, TACSTD2, ARL6IP1, CST3, S100A12, LTA4H, PPBP, SLC1A1, WASF1, YAP1, MYCN, COL4A6, KANK1, BCL2A1, RNF128, KLHL23, CPVL, CCDC92, PLXNC1, GPC3, ARPP19, CST6,
RAB38, PBX1, NPTX1, CALD1, ABHD6, AKR1C3, PLA2G4A, PTOV1, PDAP1, HIRA, TBC1D30, FLRT3, DKK1, GATA3, HOPX, AHR, DLST, DNMT3A, CTNND1, CD63, PFKM, SPRR1B, CDCP1, TNNT1, GYG1,
CITED2, ARMCX1, CXCL11, HPGD, TENT5A, OLFM1, IL1RN, FOXM1, ZNF83, HTRA1, FGL2, ST18, DPP4, AOX1, KRT5, ADGRG6, MCUB, SRRM2, RNPS1, RGS2, LDOC1, CXCL2, NR2F2, TFEC, GATM,
TMEM164, FSD1, EIF3B, NKX2-2, MAFB, UBE2I, MGAM, NSDHL, SLC27A2, CRISP3, NOP53, TMEM147, PTPRM, MBOAT7, SPINK2, GREB1, AADAC, NOX4, CDC25B, WLS, DES, ITM2A, PCOLCE2, ZBTB20, PPM1H,
RHOBTB1, SLC24A3, ARF3, PCCB, TSC22D1, SOCS2, DERA, PDE8B, FST, CHN2, IFT81, VPS13A, SLC6A15, NPY1R, RHOD, NAV2, TAP1, ZNF544, CCDC86, UBE2E1, PTTG1, RPS26, GULP1, FYCO1, GNA15,
BAG3, CYP51A1, ZNF263, LMO3, GOLGA8A, INPP4B, MAVS, SHROOM2, S100A14, SERPINB2, RPS6KA2, MEIS1, SLCO4C1, EEF2, WT1, SLC6A8, IDS, NIBAN1, IDO1, PRUNE2, C1orf115, RBL2, PITPNC1, ECHDC2, IGF2BP3,
THBD, CCP110, FHL1, REV3L, PKP2, CAMP, GPI, NGRN, TTK, TNFAIP6, KLF3-AS1, PEG10, GOLT1B, PCBP2, KLHL9, SMARCA1, AHNAK, CLIC3, CDKN2C, GPNMB, MRPS34, CCL19, KCNG1, FCN1, FRY,
G6PD, ATP1A2, AK4, MAF, TBX3, MANSC1, HS3ST1, VCAM1, RAB11FIP2, ELOVL6, PAN2, SLC27A3, ELOB, KRT7, MCUR1, UNC119B, BACE2, CSRP1, GNG10, NEUROD1, NPR3, KCNMA1, GSDME, PDZK1, KCNJ15

Link: https://ncbi.nlm.nih.gov/gene/10807
